# GSE178340 7 V 3 CARFILZOMIB HUMAN

Organism: Homo sapiens
Source: Enrichr library RummaGEO DrugPerturbations 2025
Set type: genes differentially expressed after treatment with a drug or compound
Resource: https://rummageo.com/

Up-regulated or higher (6):
- SIAH3 (siah E3 ubiquitin protein ligase family member 3)
- FTL (ferritin light chain)
- BMP7 (bone morphogenetic protein 7)
- GRIA1 (glutamate ionotropic receptor AMPA type subunit 1)
- USH2A (usherin)
- MEGF10 (multiple EGF like domains 10)

Down-regulated or lower (1170):
CCNE1, RCSD1, ITM2C, ZDHHC23, SORT1, MMS22L, DR1, ARHGAP19, CCDC14, RBBP8, CADPS2, RRM2, CDH2, GINS2, PCP4, TBC1D10B, PTK2B, MKI67, CNTROB, BRI3BP, CENPP, SRSF10, BIRC5, SEPTIN8, CDC42BPG,
C21orf58, SP3, NSD2, MTFP1, PPP1R16B, RALY, NUDT7, TAOK2, NUP205, UGP2, CYTH3, TCIRG1, CNTN1, PDS5B, C4orf46, F11R, NUP107, CITED2, SEPTIN10, NUF2, NNT, MRE11, QPCT, STK17B, LRRC20,
RAB11FIP4, TOP2A, MTHFD1, TMEM106C, AHCY, SPARC, ANXA5, DMXL2, TELO2, UGT2B17, IQGAP2, PBX2, ADAMTS15, TK1, LMO7, ANKRD33B, CCM2, MAP4K1, CDCA7L, UHRF1, KIF14, POLR2D, NAGLU, LPCAT1, RBBP7,
GAS6, PFAS, CTDSP2, ODF2, KDELR2, CPT1A, SRSF3, MTMR4, SUZ12, MGAT5, TMSB10, E2F8, LY86, WEE1, KANK2, TCF7L1, MSH6, EIF4G1, PTPN7, ABCB10, CFH, EMB, PARD3, NR3C1, PRPS2,
GFI1, SPAG5, USP37, ARHGAP11A, GPRC5D, OGFRL1, PPP1CA, CABIN1, MYO1E, TRIP13, HNRNPF, GPAA1, GLDC, DDAH1, MCM7, PPDPF, DGKZ, SLC19A1, LARGE1, GGH, HAUS1, ADCK2, CLIC1, CAMK2D, SLC44A1,
STMN1, GOLPH3, TMX1, MYO5C, IL22RA1, CENPQ, MRPL17, HIPK1, CELF2, CAMK1D, MYB, ACACB, APBA2, FEN1, HYAL2, PLK2, ZWILCH, TTC3, TFDP1, HMGXB4, ABR, POLA2, C22orf39, VOPP1, LLGL2,
IGSF8, GLCE, MAZ, CD48, SSRP1, ZDHHC13, ST3GAL6, DENND11, FN1, CCDC50, YWHAH, WSCD1, SYNE3, USP13, MIS18A, SYPL1, DIPK2A, LSR, ADAM10, RASSF7, RCAN2, PTPN18, SLC39A14, ZDHHC12, KPNA2,
THOC6, TIAM1, TXLNA, C21orf91, XK, RALGAPA2, PHF10, SLC4A2, RCC1, CD320, SPC24, STARD5, HEMGN, TTLL12, SPCS1, MAPK13, ACTN4, ESYT2, FLVCR1, WWC1, MSL1, KIAA1549L, PRADC1, TMEM164, LAMP5,
RHPN1, MFHAS1, CDC7, CIRBP, HMGB2, RCAN3, SLFN13, PLXNC1, FBXL7, TGFBR2, NAGA, TP53I11, RFC2, PFKL, TP73, CDK2, GPD1L, HMSD, SELENON, CS, CHEK1, LRRC8C, CORO1C, ZFP36L2, USP22,
GART, KHSRP, NUSAP1, ABHD17C, FLII, CASP2, ICMT, AHNAK, ARL3, ANKRD10, HLA-E, KCTD3, SRSF7, BUB1, LONP1, MCC, LAMA5, NIN, FANCB, PRR12, PLCG1, PDIA6, CSE1L, EGLN2, PDLIM1,
SBF1, SLBP, MUSK, H2AX, PI4K2B, PARD3B, CDC45, DNA2, TMED8, ZDHHC2, PKMYT1, TMA7, TMEM97, SLC66A3, ZNF672, TAPBP, FOXO3, PMEPA1, SMYD2, NUP85, H3C7, NME2, PGP, RBX1, WIPF1,
MDC1, ATP1B3, STT3B, CXADR, SEPTIN11, TICRR, KIFC2, MOB1A, AKT1, MLEC, ADCY8, WDR76, MEF2C, GNG7, ARF6, SIGMAR1, LRRC14, C9orf40, ZDHHC20, SLC25A15, SAMHD1, BCL9L, ATAD5, TCFL5, RASGRP3,
SLC1A4, RRP7A, RBM3, POLR1A, CHSY1, CD53, AKT3, ERC1, CD74, USP1, CDC6, MMUT, RHBDF2, JPT2, MCUB, HAT1, SLC35F1, ST14, STK32C, CCSAP, TP53, SMPD4, SRGAP2B, PER2, MCM5,
EZH2, BMAL2, PAQR4, DLGAP5, DSPP, TMC8, UBR7, DIP2A, E2F1, CRIM1, CD109, FOXRED2, HIGD2A, WDR1, ACOD1, LMNB1, LGALS1, LEF1, MTCL1, BSG, SLAMF7, PSIP1, ALMS1, DDX6, FBH1,
MCM3, NCAPD2, NUAK1, RAB36, HNRNPA0, FKBP9, TCF7L2, WBP11, POLD1, CD59, FOXM1, MDFIC, GFPT1, SFXN1, ITSN1, ERO1A, CCDC190, CTSC, THOP1, E2F7, ZNF101, SAMD1, NCAPH, ARL6IP1, KIAA0930,
DHFR, SCD5, BTBD3, KLHL22, CKS2, FIBP, CFAP20, GRK2, POTEF, SHISA5, CCNF, CBX3, CHST12, TGFBR3, PABIR2, LRWD1, C3orf70, RABL6, LYPD6, DYNC2I2, TMPO, AKNA, HNRNPUL1, CENPF, SLC25A5,
ARF5, HS6ST1, TEX15, ADGRV1, SYNGR2, DNAJC10, WDR6, CDCA8, SEPTIN6, MYO19, CIITA, NEO1, PRRC2A, FZD6, MAN1C1, TCF19, CSNK1E, RALGPS1, DPF3, PTBP1, SESN1, MYH10, CCNA2, KIF18B, OSBPL1A,
CTHRC1, MYO5B, DONSON, FEM1B, NFATC2IP, P2RY10, STARD9, FANCC, TMEM184B, ARID5B, IMPA2, PCLAF, ITGA4, IPO9, KCNH8, FIGNL1, SKA3, TSPAN7, NDC80, LMF2, BMP6, UBTD2, ARNT2, MAGEA1, SGK1,
CBFB, C1orf198, PDE5A, ATP2A3, USP48, SCAMP5, SLFN11, BARD1, UNG, SPRED2, IRF4, SF3B4, CDCA5, PCDH1, PKP4, MYBL2, USP28, ATP5MC3, SLF2, ACSS2, TONSL, WWC3, NDUFS8, PDE3B, BMP8B,
TMCC3, GMNN, EEF1D, NPHP4, CYCS, TNFAIP8, SRC, MFSD6, ACD, CCND3, RAD54L, IGF2BP2, CCL3, ARID5A, NAV2, NIPA1, LUZP1, MAPK3, SHCBP1, OXCT1, ARID3A, HELLS, KIF1C, SUN2, HMGN1,
RAVER2, TENT4A, SNRNP200, ITM2A, FARP1, ZNF367, ANP32A, H3-3B, RUBCN, ACTL6A, MOXD1, KMT5C, BUB1B, ETF1, DBI, CSK, PODXL, RAPH1, PCYOX1, NCAPG, ANXA4, RMI1, GPC4, NUP50, ATAD2,
TWSG1, SMC3, CAV2, CSF2RB, KLHL5, PCBP4, PLCB3, MPND, ESCO2, TPX2, DNAJC9, RAB27B, STRBP, PRPF4, TIMELESS, RB1, MTA2, ACADSB, SELPLG, SH3PXD2A, ATP13A3, TXNDC17, PPP4C, SPCS2, CDCA7,
EMILIN1, FAM111A, SUV39H1, RMI2, GRIK4, SET, AP1S2, RFWD3, POLE, FANCG, POLK, SH3D19, MLLT1, TPI1, KIF20B, ARHGAP6, GNAI1, CKAP2L, NFYB, BUD13, GOLT1B, RAD21, CAPN13, NAPRT, SEPHS1,
PEA15, BLM, RPS6KA4, SEMA5A, GNAZ, PATJ, EDEM1, RUNX3, ADI1, KCNQ1, MCM10, SRSF1, COLGALT1, INIP, DAPK1, NUDT8, ITGB8, TUBA1B, ALDH18A1, SLCO4A1, BASP1, LRRC45, ARHGAP18, TRAM2, TSEN54,
GSTCD, LIN9, COX8A, ARMC10, RUSC1, DUSP7, GANAB, ORAI2, CBX5, FEZF1, TNFRSF1B, EMP2, STK39, WLS, TMEM203, AFG3L2, ZBED1, DTL, GRN, HDAC5, CSTB, TNPO2, SFT2D2, KHDRBS3, IL6ST,
LMNB2, RFC5, TTF2, PDK3, GPATCH11, IQGAP3, FLOT2, DUSP4, RASSF4, CEP78, UBXN2A, TRIM28, MTUS1, KNTC1, DCK, NRTN, BCL2L1, UBE2T, CDK5RAP2, MCM4, FKBP5, CENPI, CCP110, ARL4C, POLGARF,
HACD2, RRBP1, TEX30, NUP188, CCDC134, PGGHG, TMSB4X, ADAM8, MSH2, CBLN2, NELFB, DUSP6, BSPRY, POGLUT3, PKD1, ANLN, SPRED1, SLAIN1, CHRAC1, PHF2, RAPGEF5, SNRPF, PDE4DIP, HS2ST1, S100A9,
PLCXD1, CARHSP1, DNMT1, LPGAT1, RAB3B, FRMD8, REEP4, ATP8B2, TNFAIP3, SPINT2, MAST2, TTF1, STAT1, TMPRSS15, CENPB, ITGA8, AURKB, ATP1A4, IL6R, MCMBP, ERI1, DEPTOR, SGO2, FBXO5, IRF5,
GJB2, PHF19, ZDHHC14, STOX1, SPINT1, HAUS2, SVIP, TYMS, SLC20A1, TRIO, FUS, DOT1L, DNAJC13, PTPRD, NADK2, SEL1L, TPM4, MTF2, ANKRD52, UBE2S, E2F2, SLC31A1, BCL11A, HSD11B2, TACC1,
CPSF7, SMARCD2, TMEM201, SLC16A9, SNRPB, PRKCA, PAQR8, RAB33B, CDAN1, TBC1D9B, ARL6IP6, ECT2, ADCY6, TAF9B, ALCAM, SLC29A1, NCAPH2, PTPRG, RNF138, UPF3A, ASF1B, SULF1, RAD18, MARCKS, SNX25,
NRAS, NCAPG2, TAF15, CADM1, TOP6BL, HNRNPD, AP2A1, PTPN12, UBE2C, SYK, NALF2, MCM8, FA2H, CKAP5, NAV1, IDH3A, SHTN1, TLR7, NEGR1, HAUS5, TIMP2, ANKLE2, UNC93B1, ENO2, CYSLTR1,
ITPR3, KIF15, NEURL1, SLC15A4, NDUFV2, SHMT1, NFE2L3, MACC1, LSM4, SPPL2B, MAPK1, DGCR8, TMX4, KIF22, KLF11, AMOTL1, DHX15, CERS2, CRTAP, CDT1, ITGB4, DDX39B, PCNT, TFRC, UBE2E3,
UCP2, REEP1, HLTF, NPR2, SESTD1, TPRN, WDHD1, SF3B3, SOWAHC, CKLF, RECQL, ADAM15, PERP, MAP4K4, TIMP1, TBL1XR1, DSCAM, DUT, PDIA4, BRCA1, GRM3, RAB11FIP1, PLXNA1, EIF1AX, CARMIL2,
BTG1, CTCF, CRTAC1, ANKFY1, CHTF18, ARHGEF11, DHCR24, YWHAQ, LGI2, LMO4, PBXIP1, TYK2, MSI2, KIFC1, NTAN1, SKI, SKA1, ANO10, PEDS1, ESPL1, PRKDC, HDGF, IVNS1ABP, ULK3, TMOD3,
U2AF2, GINS4, MAP2K6, ST3GAL5, TLE4, ADA, ID2, CD44, FRMD6, PRKD2, FAABTP, SMARCA4, BTBD6, BCL7C, SIPA1, ANXA11, SNRNP25, PAFAH1B3, ALYREF, CAPN1, GPRIN3, MTMR10, RBL1, GTF2A1, NEMP1,
MYO1D, WNT10A, BMP2K, FAM111B, DPYSL2, ASPM, TOP3A, ADCY1, WNT5B, GPRIN1, APEH, SLC25A1, FNIP2, CKAP2, HNRNPK, CDK1, SAE1, STIL, VRK1, BDH1, TCAF1, CHAF1A, PEG10, DOCK4, STK38L,
SPTBN1, LRIG1, CNN2, CDC25A, ADA2, SSBP2, GAS2, SSR3, VIM, PHF13, CHST14, RNF26, PTBP3, SPINK2, PALM2AKAP2, NASP, SLC25A4, RAP1B, H1-10, FN3KRP, MELK, TLCD3A, HMGB3, ST6GAL1, PRDM15,
RAB11FIP3, HBD, FAT1, PAICS, IL31RA, POMK, PRR14, SLC71A2, TOR3A, NCAPD3, CLN6, ZWINT, TRIOBP, GINS3, RANBP1, ADISSP, HCFC1, GGA2, NPM3, HES6, DCBLD1, CLSPN, GTSE1, GYG1, TCOF1,
BRCA2, RECQL4, SPTLC3, BRIP1, SMARCC1, HRH2, SPCS3, H2AZ2, ITGB5, CENPU, DDOST, HNRNPUL2, SRP9, NUP155, NOP56, GJD3, PCNA, TACC3, SCRIB, WDR90, ZNF217, HNRNPR, TMEM214, DNAJC5, POLD2,
BCR, TBC1D10A, IGF1, RNASEH2B, RAB27A, IPO5, EPB41L5, PRRC2B, HPCAL1, CERK, GNA12, PBK, ESAM, KIF23, PLEKHO1, NEU3, MTMR12, RRM1, RAB3IP, MYL12A, SOX2, UBE2I, SUCLG2, ST8SIA2, EXO1,
HOOK1, ZBTB8A, GINS1, MZT2A, ZNF678, ACTR2, VPS72, FBXL6, SMC1A, DDX46, TEX9, UXT, KIFBP, ACVR2B, NUCKS1, CDCA2, FANCE, ALDH5A1, RGS1, SEMA4A, TEC, GMPS, TXNDC16, STK4, ARHGDIA,
FANCA, UBAC2, HMGB1, MYL6, RHOBTB2, POLA1, HMGN2, ANO6, XYLT2, ITGA6, SLF1, KIF20A, ARHGAP33, ZNF695, SUB1, SPC25, CASP8AP2, MCU, RAD51AP1, ACOT7, CENPH, ARHGAP26, GLCCI1, CD9, PM20D2,
MOGAT1, QARS1, RPS6KA3, KIF11, MMD, ZNF395, CAV1, SLC38A5, NUDT21, IL16, H2AZ1, UBE2Q2, IGF1R, VKORC1L1, HLA-DRA, KCNA3, DPY19L1, PDXK, PAXIP1, CLPTM1L, MCM6, TMOD1, PHLDA1, ZNF275, CORO1A,
POLD3, CD28, RAP2B, LSM11, ZNF521, MBOAT2, SNTB2, AUTS2, ANP32B, CCNB1, CCR1, TTL, ZNF704, PRC1, DDX17, NDC1, SPNS1, PDPK1, CPSF4, CHAF1B, USF2, FAM20B, GLMP, PIGS, LPIN2,
SNRPE, SNX8, HBEGF, POLE3, FANCI, SGCB, TJP2, DCPS, DSCC1, FAM168A, HNRNPAB, FBL, SPATS2L, DPEP3, PRDX4, MIB1, CELSR1, NUP160, CENPK, CD47, PGAM4, MAN2A1, SFMBT2, RAD51D, TBCD,
CREG1, RACGAP1, LDHA, RFC4, CYB5B, SUMO2, TOPBP1, SKA2, EPB41L1, DPP7, MAP3K3, DEK, TEAD1, SYNM, TP53INP1, GPAT2, HMCES, HNRNPL, PPP1R14B, ARHGEF3, RFC3, SACS, CALM3, GPX4, FOXP4,
INPP5F, ANKRD12, RCC2, ETS1, PLK4, MAD2L1, DCP2, MAL2, CXXC1, STRIP2, CCDC34, TEDC2, SCARB2, CXCL10, SAC3D1, NPNT, HPSE, ZNF385A, TMEM87B, TRIP10

Study: GSE178340
